Organism: Homo sapiens
Source: Enrichr library L1000 Kinase and GPCR Perturbations
Set type: genes differentially expressed after knockdown, knockout, mutation or overexpression of the named gene
Resource: https://clue.io/

Up-regulated or higher (300):
SLC6A5, GPS2, DOCK5, JPH2, PHF2, HCRTR1, MAPK8, SMG6, CEP250, EDA, BAZ1B, KSR1, RNFT1, DDX51, SKIL, NCBP1, YIPF3, GML, DNAJA4, CHRNA2, IL1RAPL2, BPY2, SEMA4F, RUNX2, HTR4,
GABARAPL3, CACNB1, PRPH2, LOC100287483, TBL2, IFNA21, BICRA, RRH, TMC6, LOC57399, STARD8, ZNF473, PTPRA, OPN1SW, FSHR, HLCS, CCHCR1, ADCK2, ERC2-IT1, ZCWPW1, KIAA0087, THRB, HTR6, TMPRSS15, RRP8,
TCL6, CDK13, RNF40, RAVER2, ADRB3, ZNF550, GABRB2, TLE4, LOC257152, LIMD1, RIPPLY3, SCN2B, FAM182B, KRT33B, RBM48, NRAP, SLC66A1, BTG4, OCM2, DDX47, ULK1, ZNF3, MTMR8, MTMR10, SORBS3,
ZNF391, ADAM22, LRRC37BP1, SRC, IFNA14, RERE, KIAA1661, GPR4, MSR1, BTN2A1, ARL2BP, TPT1P8, BAP1, KCNK13, HCG4, VPS53, USP2, NPY6RP, CRX, PLA2G2E, DENND6B, PART1, KPNA6, XCR1, SH3TC2,
ZNF460, DDO, COQ8A, RBMS2, MOCS3, MLXIP, CCR8, YLPM1, IFNA7, OR6A2, SIPA1L3, KCNE1, HTR1E, POLR2A, DGCR11, SARS1, CDC14A, MC2R, MTNR1A, GGA2, HLA-DRB6, GPR173, GOLGA1, COL19A1, TMOD2,
H3C6, PIP4K2B, PLCG1, MYCNOS, CIITA, NPAP1, CTNNA3, SLC25A30, CHRNB1, OGFOD1, TMC7, SP3P, RAI14, PCDHGB6, GRIA4, HTR3B, WWP2, SIRT5, AMOT, IGHG1, MGAT1, KLHL35, KRT38, KCND1, EFNA2,
KRT35, SYT13, NXPH4, MYBPC3, NOX3, LY6G6E, PPP1R3A, LOC729799, DMWD, SLC8A1, POTEKP, BUB1B, DMPK, GP5, OSGIN2, GRIK3, RAB11FIP3, WDR55, KLHL22, CCDC186, CCZ1, LOC100287590, MINAR1, PRKN, FAM106A,
ART1, DUSP26, ESS2, RIMS2, TAAR5, ZHX3, NKX6-1, GLP1R, LOC100507284, FOXL1, ZNF286A, MAX, NOCT, ITGB1, TEX13B, SSUH2, WRNIP1, KCNA4, PDCL, SCN10A, ULBP1, SLC2A4, USP49, TAAR2, AKAP5,
INSRR, RECQL5, EFR3B, GIP, LPL, PCBD1, TRMO, CEP162, IFNA16, SEC14L5, ABCD4, NUDT7, GDI1, OR10H2, CDH8, PTPRJ, OR7A17, CMA1, FUBP1, TSHZ2, MLLT1, TBC1D29P, ZNF493, SCN4A, SELL,
TNK1, VIM, CD209, TMEM184B, B4GALT7, PHF14, ZSCAN12, USP29, GTF2A1, P2RX2, HTR7P1, ZFYVE9, VENTX, SOX1, ABCD2, FSTL4, TAOK2, MC5R, GPR85, AP4E1, RAB4B, ACTA2, TAAR3P, TMEM238L, FKBP4,
KCNQ3, NDST1, DNAH2, SGCA, C1QL1, TTC22, IKBKG, HIF3A, SNW1, PRKAG2, GALR1, B4GALNT1, CLDN11, MYBBP1A, FAM13C, ATP8B3, IL36R, GNAT1, CHRNE, NFKB2, TSHB, KRT36, HES2, SLC4A7, SLC18A3,
TTLL5, LRTM1, ADCY6, GFRA4, CRYGB, GPR107, ST8SIA2, PLA2G3, FOXD3, GPR37L1, DDR1-DT, DELEC1, EXOC6B, CFAP74, ZNF471, MKRN7P, ATG10, AGPAT4, YIF1B, PKN2, GOLGA8G, MYF6, TAS2R7, ELOA2, FRMD1

Down-regulated or lower (300):
ABCF2, ADAM7, ADAMTS7, ADGRD2, ADM2, ADNP2, ALX3, AMACR, ANKRD17, ANKS1B, ARL3, ARNT, ASB6, ATF2, ATF7IP, ATP1B1, ATRX, AURKC, AVP, BAZ2A, BBIP1, BCAN, BCL2L10, BFSP2, BLTP3B,
C1orf159, C2orf72, CACNA1B, CACNG1, CCIN, CCNJL, CCR6, CD226, CD28, CDKL5, CELF3, CENPM, CEP152, CHD4, CINP, CLEC16A, CLPS, CNPY4, CNR1, COQ3, CRADD, CREM, CRTC1, CT62, CTRB2,
CXXC1, CYCS, CYP7B1, DAD1, DDX28, DGKQ, DIO2, DLG4, DMC1, DNASE1L2, DOK3, DRD2, DRD3, ECE2, ECH1, EDDM3A, EDRF1, EEF1A1, EEF1AKMT2, EGOT, EGR1, ENSA, EPHA5, EXOC3, EXT1,
EXTL1, F2RL3, FAF2, FAM149B1, FAM224A, FARS2, FBXO21, FBXO42, FKBP6, FLJ13224, FOXA2, GABRG3, GAPDH, GATB, GDF15, GDF9, GDNF, GJA9, GLRA1, GLRX3, GMEB1, GNRH2, GOLT1B, GON4L, GPATCH2,
GPT, GPX5, GRIP1, GRK4, GRM8, GSTA4, GSTCD, H2AP, HCN4, HDGF, HGFAC, HSPA12A, HUWE1, IDE, IFT122, IGH, INSL6, INTS12, IQCE, KCNC4, KCNH4, KCNQ4, KDM4C, KHDC4, KIF24,
KNL1, KRT37, LAMA1, LCMT2, LFNG, LHX5, LINC00328, LOC100129648, LOC100131510, LOC400084, LOC440792, LOC441601, LOC646934, LTB4R2, LYRM1, LYRM9, MAGEB3, MBL1P, MIPEP, MMP17, MOK, MOS, MRPL11, MRPL13, MRPL19,
MRPL20, MRPS14, MTNR1B, MUS81, MYCBP2, MYCT1, MYO7B, N4BP2L2-IT2, NCAPH2, NDUFAF4, NDUFB3, NDUFB6, NEU2, NFX1, NOX5, NPHP4, NR3C1, NRF1, NRSN2, NSD1, NTN3, NUDT6, NUP155, OAZ3, OBSCN,
OLAH, OR11A1, OR2J2, OR3A2, OSBPL7, OVOL2, PCDHA5, PCDHB11, PCDHGA11, PDCD1, PEX10, PGBD5, PGK2, PIK3R4, PKD2L1, PLEKHM1, PLOD3, POLB, POM121L9P, POU2F1, POU2F2, PPA2, PPIB, PPP2R2D, PPP2R5A,
PPY, PRKACG, PRPS1L1, PRSS23, PSG11, PSMD4, PTCD1, RAB3A, RAX, RBM19, RBMXL2, RCHY1, RECQL4, RGR, RMND5B, RNF126P1, RORB, ROS1, RPL10, RPL17, RPL21, RPL23A, RPL27, RPL32, RPL37,
RPL41, RPL5, RPL7, RPL9, RPLP0, RPS10, RPS13, RPS14, RPS15, RPS18, RPS23, RPS27, RPS28, RPS29, RPS3A, RPS4X, RPS6KB2, S1PR2, SAGE1, SBF1, SCLY, SHANK2, SHCBP1L, SIK3, SLC25A17,
SLC25A42, SLC33A1, SLC35E2A, SLC5A1, SLC7A5, SNHG3, SPTBN4, SRPK2, STUB1, SUPT20H, SYCP1, TAF6, TBCD, TBL1Y, TBX4, TERF2IP, TIMELESS, TIMM17A, TMA7, TP53AIP1, TPI1, TPRKB, TPT1, TREX2, TRIM66,
TROAP, TSLIG2, TSSC4, TTC21B, TTC27, TXNL4A, UBOX5, USP19, VIPR2, VPS13D, WASL, WDFY3, WDR25, WDR59, WNT8B, XYLB, ZBTB32, ZKSCAN5, ZNF174, ZNF280B, ZNF318, ZNF355P, ZNF839, ZNHIT2, ZWINT

Gene set: PIK3R4 knockdown 96h HCC515
